Organism: Homo sapiens
Source: Enrichr library LINCS L1000 Chem Pert
Set type: genes differentially expressed after treatment with a drug or compound
Resource: https://clue.io/

Up-regulated or higher (57):
- ALCAM (activated leukocyte cell adhesion molecule)
- ALDH2 (aldehyde dehydrogenase 2 family member)
- AMACR (alpha-methylacyl-CoA racemase)
- ANKRD36B (ankyrin repeat domain 36B)
- ARL6IP5 (ARF like GTPase 6 interacting protein 5)
- CD40 (CD40 molecule)
- CD81 (CD81 molecule)
- CFD (complement factor D)
- CREBL2 (cAMP responsive element binding protein like 2)
- CST1 (cystatin SN)
- CYP1B1 (cytochrome P450 family 1 subfamily B member 1)
- EIF4B (eukaryotic translation initiation factor 4B)
- FABP4 (fatty acid binding protein 4)
- GATAD1 (GATA zinc finger domain containing 1)
- GMPR2 (guanosine monophosphate reductase 2)
- GOLGA8H (golgin A8 family member H)
- GSN (gelsolin)
- GSTT1 (glutathione S-transferase theta 1)
- HEY1 (hes related family bHLH transcription factor with YRPW motif 1)
- HMOX1 (heme oxygenase 1)
- HOXC6 (homeobox C6)
- ISG20 (interferon stimulated exonuclease gene 20)
- LETMD1 (LETM1 domain containing 1)
- LRP10 (LDL receptor related protein 10)
- MAOA (monoamine oxidase A)
- ME1 (malic enzyme 1)
- MSMB (microseminoprotein beta)
- MTSS1 (MTSS I-BAR domain containing 1)
- NUPR1 (nuclear protein 1, transcriptional regulator)
- ORAI3 (ORAI calcium release-activated calcium modulator 3)
- PALLD (palladin, cytoskeletal associated protein)
- PAWR (pro-apoptotic WT1 regulator)
- PIK3IP1 (phosphoinositide-3-kinase interacting protein 1)
- POLD4 (DNA polymerase delta 4, accessory subunit)
- POLR2L (RNA polymerase II, I and III subunit L)
- QPCT (glutaminyl-peptide cyclotransferase)
- RAB13 (RAB13, member RAS oncogene family)
- RHOB (ras homolog family member B)
- S100A10 (S100 calcium binding protein A10)
- SAT1 (spermidine/spermine N1-acetyltransferase 1)
- SCNN1A (sodium channel epithelial 1 subunit alpha)
- SEL1L3 (SEL1L family member 3)
- SLC25A6 (solute carrier family 25 member 6)
- SLC7A11 (solute carrier family 7 member 11)
- SNHG32 (small nucleolar RNA host gene 32)
- SPATA20 (spermatogenesis associated 20)
- SPINT2 (serine peptidase inhibitor, Kunitz type 2)
- TCN1 (transcobalamin 1)
- TCTA (T cell leukemia translocation altered)
- TFF1 (trefoil factor 1)
- TPP1 (tripeptidyl peptidase 1)
- TSC22D3 (TSC22 domain family member 3)
- TSPAN4 (tetraspanin 4)
- TXNIP (thioredoxin interacting protein)
- TXNRD1 (thioredoxin reductase 1)
- VAT1 (vesicle amine transport 1)
- YBX3 (Y-box binding protein 3)

Down-regulated or lower (48):
TOX GINS1 CCL2 GCH1 IGFBP3 LGR5 S100A9 TFRC GLDC DUSP5 CXCL8 FST RGS2 FGFR2 FABP1 DHRS11 AK4 ESR1 SCUBE2 LRIG1 GAL PELI1 COL3A1 NREP CDA
LUM SPON1 APOB UGT2B28 PCK1 QDPR MEIS2 TNC ADRB2 IL1RN PEG3 LPL STK10 FAS NELL2 PFKFB3 IL32 CENPU E2F2 SGCB TMEM158 SERPINE2 GBP1

Gene list: LJP006 HCC515 24H-sirolimus-10
